# Necrostatin 2

Organism: Homo sapiens
Source: Enrichr library Proteomics Drug Atlas 2023
Set type: proteins whose abundance changes after treatment with a compound
Resource: https://www.nature.com/articles/s41587-022-01539-0

Up-regulated or higher (144):
- ABRAXAS1 (abraxas 1, BRCA1 A complex subunit)
- ADARB1 (adenosine deaminase RNA specific B1)
- ALK (ALK receptor tyrosine kinase)
- ALS2 (alsin Rho guanine nucleotide exchange factor ALS2)
- ANAPC16 (anaphase promoting complex subunit 16)
- ANKRD26 (ankyrin repeat domain 26)
- ARHGAP26 (Rho GTPase activating protein 26)
- ARHGAP32 (Rho GTPase activating protein 32)
- ARMC5 (armadillo repeat containing 5)
- ATG4A (autophagy related 4A cysteine peptidase)
- ATG4C (autophagy related 4C cysteine peptidase)
- ATP7B (ATPase copper transporting beta)
- B3GNT2 (UDP-GlcNAc:betaGal beta-1,3-N-acetylglucosaminyltransferase 2)
- B4GALT3 (beta-1,4-galactosyltransferase 3)
- BRD3 (bromodomain containing 3)
- BSPRY (B-box and SPRY domain containing)
- BTBD10 (BTB domain containing 10)
- CCDC110 (coiled-coil domain containing 110)
- CCPG1 (cell cycle progression 1)
- CD58 (CD58 molecule)
- CDC25B (cell division cycle 25B)
- CDC37 (cell division cycle 37, HSP90 cochaperone)
- CDC37L1 (cell division cycle 37 like 1, HSP90 cochaperone)
- CELSR1 (cadherin EGF LAG seven-pass G-type receptor 1)
- CHCHD1 (coiled-coil-helix-coiled-coil-helix domain containing 1)
- CHST12 (carbohydrate sulfotransferase 12)
- CNTNAP3 (contactin associated protein family member 3)
- COX18 (cytochrome c oxidase assembly factor COX18)
- CSNK1G1 (casein kinase 1 gamma 1)
- DCDC1 (doublecortin domain containing 1)
- DHRS13 (dehydrogenase/reductase 13)
- DIXDC1 (DIX domain containing 1)
- DTNA (dystrobrevin alpha)
- ETFDH (electron transfer flavoprotein dehydrogenase)
- EWSR1 (EWS RNA binding protein 1)
- EXTL2 (exostosin like glycosyltransferase 2)
- FAM110C (family with sequence similarity 110 member C)
- FANCE (FA complementation group E)
- FBXO44 (F-box protein 44)
- FRMD6 (FERM domain containing 6)
- GALNT10 (polypeptide N-acetylgalactosaminyltransferase 10)
- GGCX (gamma-glutamyl carboxylase)
- GIGYF1 (GRB10 interacting GYF protein 1)
- GRK6 (G protein-coupled receptor kinase 6)
- HACL1 (2-hydroxyacyl-CoA lyase 1)
- HELB (DNA helicase B)
- HNRNPU (heterogeneous nuclear ribonucleoprotein U)
- IKBKB (inhibitor of nuclear factor kappa B kinase subunit beta)
- KDM6A (lysine demethylase 6A)
- KIF26A (kinesin family member 26A)
- KLHL18 (kelch like family member 18)
- KLHL23 (kelch like family member 23)
- KLHL25 (kelch like family member 25)
- KMT2B (lysine methyltransferase 2B)
- LENG1 (leukocyte receptor cluster member 1)
- LMTK2 (lemur tail kinase 2)
- LRCH3 (leucine rich repeats and calponin homology domain containing 3)
- LYSMD3 (LysM domain containing 3)
- M1AP (meiosis 1 associated protein)
- MAP3K1 (mitogen-activated protein kinase kinase kinase 1)
- MAPKBP1 (mitogen-activated protein kinase binding protein 1)
- METTL6 (methyltransferase 6, tRNA N3-cytidine)
- MIER2 (MIER family member 2)
- MLXIPL (MLX interacting protein like)
- MNX1 (motor neuron and pancreas homeobox 1)
- MOCS1 (molybdenum cofactor synthesis 1)
- MYBL2 (MYB proto-oncogene like 2)
- MYORG (myogenesis regulating glycosidase)
- MYRF (myelin regulatory factor)
- MYT1 (myelin transcription factor 1)
- N4BP2L2 (NEDD4 binding protein 2 like 2)
- NDFIP2 (Nedd4 family interacting protein 2)
- NFIL3 (nuclear factor, interleukin 3 regulated)
- NME6 (NME/NM23 nucleoside diphosphate kinase 6)
- NUS1 (NUS1 dehydrodolichyl diphosphate synthase subunit)
- OSCP1 (organic solute carrier partner 1)
- OSER1 (oxidative stress responsive serine rich 1)
- PABPC1 (poly(A) binding protein cytoplasmic 1)
- PARD6G (par-6 family cell polarity regulator gamma)
- PARP9 (poly(ADP-ribose) polymerase family member 9)
- PATZ1 (POZ/BTB and AT hook containing zinc finger 1)
- PCLAF (PCNA clamp associated factor)
- PDE3B (phosphodiesterase 3B)
- PDE4DIP (phosphodiesterase 4D interacting protein)
- PEX6 (peroxisomal biogenesis factor 6)
- PHYH (phytanoyl-CoA 2-hydroxylase)
- PIMREG (PICALM interacting mitotic regulator)
- POLR3K (RNA polymerase III subunit K)
- PSRC1 (proline and serine rich coiled-coil 1)
- PTTG1 (PTTG1 regulator of sister chromatid separation, securin)
- PWWP2B (PWWP domain containing 2B)
- PYGM (glycogen phosphorylase, muscle associated)
- RAD54L2 (RAD54 like 2)
- RDH10 (retinol dehydrogenase 10)
- RGL2 (ral guanine nucleotide dissociation stimulator like 2)
- RLIM (ring finger protein, LIM domain interacting)
- RNF141 (ring finger protein 141)
- SASH1 (SAM and SH3 domain containing 1)
- SATB1 (SATB homeobox 1)
- SETD6 (SET domain containing 6, protein lysine methyltransferase)
- SFXN5 (sideroflexin 5)
- SGCE (sarcoglycan epsilon)
- SH3PXD2A (SH3 and PX domains 2A)
- SLC45A4 (solute carrier family 45 member 4)
- SLC9B2 (solute carrier family 9 member B2)
- SMAD1 (SMAD family member 1)
- SOX13 (SRY-box transcription factor 13)
- SPHK2 (sphingosine kinase 2)
- SPICE1 (spindle and centriole associated protein 1)
- SPIN4 (spindlin family member 4)
- SPIRE1 (spire type actin nucleation factor 1)
- SPPL3 (signal peptide peptidase like 3)
- SPRED2 (sprouty related EVH1 domain containing 2)
- SPRTN (SprT-like N-terminal domain)
- STARD3 (StAR related lipid transfer domain containing 3)
- SUPT7L (SPT7 like, STAGA complex subunit gamma)
- TEP1 (telomerase associated protein 1)
- TLE4 (TLE family member 4, transcriptional corepressor)
- TNFRSF12A (TNF receptor superfamily member 12A)
- TPPP (tubulin polymerization promoting protein)
- TRAF3 (TNF receptor associated factor 3)
- TRAPPC13 (trafficking protein particle complex subunit 13)
- TRIM37 (tripartite motif containing 37)
- TRIM62 (tripartite motif containing 62)
- TSPAN6 (tetraspanin 6)
- TTC3 (tetratricopeptide repeat domain 3)
- TTYH2 (tweety family member 2)
- TXNDC11 (thioredoxin domain containing 11)
- UBE2A (ubiquitin conjugating enzyme E2 A)
- UNC13D (unc-13 homolog D)
- UST (uronyl 2-sulfotransferase)
- VMA22 (vacuolar ATPase assembly factor VMA22)
- WDCP (WD repeat and coiled coil containing)
- WDR25 (WD repeat domain 25)
- ZBED2 (zinc finger BED-type containing 2)
- ZBTB44 (zinc finger and BTB domain containing 44)
- ZC3H6 (zinc finger CCCH-type containing 6)
- ZC3HAV1L (ZC3HAV1 like)
- ZFP37 (ZFP37 zinc finger protein)
- ZNF354A (zinc finger protein 354A)
- ZNF597 (zinc finger protein 597)
- ZNF689 (zinc finger protein 689)
- ZNF696 (zinc finger protein 696)
- ZSCAN21 (zinc finger and SCAN domain containing 21)

Down-regulated or lower (148):
RTRAF, DNAL1, BID, ZFYVE28, ERH, CENPE, LARP6, HDAC8, TBC1D12, MTFMT, G2E3, CDA, CERS4, RNF168, MRPL50, JPT1, TMOD1, UQCC2, ZNF524, RPLP2, TMOD2, PATL1, BANF1, JOSD1, MED22,
S100A2, WDR83, RGS12, ALDH3B1, PIP, ZSCAN26, ZBTB2, MRPL12, DHRS1, COMMD3, XTBD1, NAGA, CSTF2, APOE, MXRA7, DR1, PAQR4, S100A6, MIEN1, ANKEF1, SCRN3, ATP2A1, BCL2L12, FTL, LZIC,
TTC8, HM13, WNT10B, ZNF16, FBXW9, PTBP2, PLCD1, RAC3, ATP5PF, CAMKMT, PROSER3, ZNF92, UBAP1, TIMCC, IGFBP5, USP12, HLA-A, SRI, MIF, MED8, LGALS3, FUT1, NIN, TIMM9, NPRL3,
CARD19, ORMDL1, YAP1, S100A11, IFRD1, JUN, KLHL11, TIMM8A, ARSD, WHAMM, UBL4A, KALRN, MBNL2, PANK3, FAM135B, GDE1, SSR3, OPHN1, SYTL1, DTWD1, AZGP1, BANP, ZFHX3, BORCS6, ACTR3B,
ERICH5, LEPROTL1, HGFAC, MARF1, TPM4, ZNF616, TYRO3, ZNF275, COX16, ZBTB43, NUCB1, LGALS1, TMSB10, LAMP2, FAM13A, EPHA1, SNX11, TPM3, TMEM160, TRDMT1, GON7, GLRX, SARDH, MDK, ENTPD4,
EMC10, MAN2A2, HIVEP1, ZER1, RPE, GPATCH2, PLIN2, CROCC2, SLC39A11, TSLIG1, CBLB, DNAH12, ENDOV, SNX16, CELSR2, LGMN, ECM1, ZNF516, SRRD, ADIRF, DENND6A, NR1D2, NSUN3
